# TUBE1

Organism: Homo sapiens
Source: Harmonizome dataset LINCS L1000 CMAP CRISPR Knockout Consensus Signatures
Set type: gene perturbation
Association: gene-gene associations by differential expression of gene A following perturbation of gene B
Measurement: gene expression by L1000 assay

tubulin, epsilon 1. This gene encodes a member of the tubulin superfamily. This protein localizes to the centriolar sub-distal appendages that are associated with the older of the two centrioles after centrosome duplication. This protein plays a central role in organization of the microtubules during centriole duplication. A pseudogene of this gene is found on chromosome 5.[provided by RefSeq, Jan 2009] (NCBI Entrez Gene Database, 51175)

Increased expression (250):
CCP110, HOXC6, FZD6, S100A7, TMEM45A, CD55, TLCD3A, PI3, SPRR2B, LOX, MT2A, TIMM9, EFEMP1, DNAJA3, ECI2, KIF20A, BLTP2, PITX1, S100A2, ID3, NDST1, CRIP2, PLK1, SFRP1, ADI1,
SNAP25, CD70, TNFSF10, KRT6B, SIRT3, C1R, IFITM3, SLPI, H1-10, PAPSS1, KRT16, ZFHX4, SPRR1A, ALDOB, SPINK5, SERPINE2, SERPINB5, IKBKE, CTNNAL1, FLRT2, PPP5C, SAP30, FOXD1, PACSIN2, DSG3,
SERPINB9, BTG3, CHPT1, ID1, CXCL9, CIT, GPX1, AKR1B10, KRT1, FADS3, GATM, GPC3, RHCG, CLTB, SPAG5, JADE2, OSBPL3, IL15RA, EMP1, AP2M1, MTARC2, RHOB, KIF14, AURKB, SLC9D1,
MT1HL1, KRT6A, EPHB2, IFRD2, ITGA6, KRT17, PALM, ALB, PTGER3, FGFBP1, MT1G, GBA1LP, CLDND1, MT1E, CIAO3, TGM2, PWP1, MT1H, GSTA1, TPPP3, RTN1, ZEB1, SLC43A3, PTMS, AMDHD2,
SPEN, ADORA2B, SLCO4A1, SPRR1B, EXT1, NCK1, COL2A1, FAM3C, SYNE3, SDC1, NXN, FBN1, CXCL13, WEE1, GARS1, NRGN, STMN2, FARSA, NHERF1, TGM3, TMPRSS11D, RFC5, OLFM1, KCNN4, H1-0,
TM4SF4, LEPROT, UBE2S, MMP12, USP13, H2AZ2, HSPA4L, EMP2, POLE2, SOX11, SLURP1, DUSP7, DNAJB6, MYH10, EVI2A, KRT10, TICAM1, PEG10, CHI3L1, CAVIN3, TCF4, CRLF1, MFAP4, PDE2A, SERTAD2,
SGCE, SUPT6H, CD9, HACD3, MPST, RHOD, FIS1, SCARB2, CDKN1C, GRAMD2B, CRNN, DRAM1, ATN1, APOC3, MSL1, BMP2, TTR, C1S, PTGES, PTPN3, MRPS18B, PIEZO1, PSMC5, S100A9, CSRP3,
FSCN1, ZNF428, RXRA, LSS, ARHGDIA, CDT1, SLC17A9, CBX4, RPS6KA1, NUPR1, CARMIL1, SMCO4, CENPE, PRPH, TCF7L2, CLDN10, CA12, HRAS, INHBB, SDC2, ANXA5, ADM, NFE2L2, ELAVL4, L1CAM,
SNCAIP, SLC33A1, CNTRL, TMEM204, FADS1, CREG1, UCKL1, BAG1, GNAS, AOPEP, IFITM2, RTL8C, TMT1A, GSTO1, GAMT, PSMD10, XPNPEP2, BIRC5, CCL19, SDF2L1, CALR, FGL2, NUAK1, CD27, S1PR4,
DSE, HOXB6, MAL, PTCH1, DDX39A, SST, FMO3, CRISP3, TUBGCP4, PLK2, CTDSPL, CHGA, ARNT2, SREBF2, MZB1, TGDS, ACTN4, DEFB4A, YIPF5, MAFB, BCL7C, CD79A, PRPF31, AXL, PAK3

Decreased expression (250):
MAP7, EPCAM, IFI6, HERC6, PCP4, CX3CR1, GREB1, NOTCH2NLA, TFF1, AZGP1, MSMB, EIF5A, SORBS1, TENT5A, SFRP4, IFI27, RPS4Y1, TTC39A, FCGBP, KRT19, STEAP1, IGF1, ATP1A2, NRCAM, SCUBE2,
TARP, APOD, QPCT, FBXO11, NEFH, HERC5, EREG, WT1, BHLHE41, GPM6B, HS2ST1, LPCAT1, STK26, RARRES1, FHL1, TSPAN13, RNF125, TSPYL5, DES, DHDDS, VEGFA, RELB, RHOBTB1, ACTG2, CPM,
MAP3K5, SPINT2, TFPI2, MX1, CRYAB, KRT20, LYZ, RB1, RUBCNL, TPM2, MMP7, LGALS3, ATP8B1, SPINK2, PTGER4, TMEM158, MLPH, PAGE4, CXCL5, ESRP1, ZNF160, SLC4A4, AREG, LGMN, LDB3,
DIPK1A, AGR2, PPM1B, PFKFB3, S100P, ADAT1, OLFM4, TIMP4, PARP8, RNASE6, SSPN, ISG15, IER5, CDH1, PLA2G2A, LXN, FAM169A, PEG3, THBS4, SELENOP, CEACAM6, AQP1, IFIT1, CD36, NPIPB3,
PTHLH, HOPX, SKAP2, GPR183, AOC1, CYBA, HOMER1, SORL1, NKX3-1, RSAD2, RASSF2, INAVA, PCSK5, SH3BGR, NRIP3, OAS1, EGR2, S100A11, SPARC, SYNM, HAUS2, FILIP1L, ALDH5A1, SLC15A2, ABCG2,
AOC3, AKIRIN1, LSM5, PROM1, SLCO4C1, ID4, GALC, NANOG, PPP1R13B, SLC22A3, COG5, SPATA7, ATP2B1, GOLGA8H, ZNF721, RNASET2, TMEM47, TCF7, VCL, CNN1, SERINC5, DKFZP586I1420, FOSL2, ARHGAP6, TACSTD2,
TNFRSF10B, MYBPC1, KLK2, SLC16A4, PHYH, MAF, DHRS2, ZNF165, ABAT, ABCB1, SLC6A8, TUFT1, PIP, DENND2D, TYROBP, GPX2, CYBB, CHD7, CKM, ALDH1A2, EIF1AY, RCAN1, NBPF10, CFD, COCH,
APLP2, NOVA1, CES1, TGFBR3, CTSK, ITGA7, ALAS2, SEC61G, CCNB1, ADGRL2, OSR2, ITGAM, SRPX2, MFHAS1, PLEKHB1, ESR1, PCDH9, NDNF, TNFAIP3, IRF7, KRT23, HLA-DQA1, GLDC, RHOQ, CTNNB1,
CASP10, F3, ATP8B4, BCAS1, STK10, LAMP5, NIBAN1, KLK3, MAN1C1, AKAP7, HSPB8, ACE2, EOGT, SEMA5A, KLF6, PPM1H, ACSM3, MARCKS, CTSS, EFEMP2, ST14, IGF2BP3, ERAP1, CXCL3, ICA1,
RBM47, KCNAB1, TDRD7, ZBTB10, IFI44L, FTH1, EGFL6, CDH17, CHN2, KCNN2, VLDLR, STX3, CTSH, TSPYL1, GUSBP3, ZSCAN18, RAB15, LMOD1, ANXA13, MX2, DKK3, NID2, SCG5, MXRA5, PDZK1

Link: https://ncbi.nlm.nih.gov/gene/51175
